Organism: Homo sapiens
Source: Harmonizome dataset Tahoe Therapeutics Tahoe 100M Perturbation Atlas
Set type: drug perturbation
Association: gene-drug perturbation associations by differential expression of gene following drug perturbation
Measurement: gene expression by RNA-seq

Increased expression (100):
MYH9, DCBLD2, TMSB4X, HNRNPA2B1, APP, HSP90AB1, ASPH, ENO1, ITGB1, YWHAZ, AHNAK, TOP2A, PRELID2, ZNF292, MACF1, SPTBN1, ANLN, HSP90B1, SMAD3, SRRM2, ITGB8, PPP1R15A, SET, KDM3A, HNRNPU,
USP9X, TRIO, MATR3, PGK1, YWHAE, ANKRD36, CALR, NCKAP1, IGF2BP2, B2M, FNBP1L, HNRNPA1, LPP, EZR, ERRFI1, PPP2R2A, ANXA1, PLEC, HSPD1, UTRN, RNF145, RAD23B, BHLHE40, DSPP, NPM1,
ERO1A, SYNCRIP, CALM2, HSPA8, SCRN1, CANX, DDIT4, VCAN, TBC1D5, HMGB2, P4HA1, TPM3, DSG2, YWHAG, G3BP1, TOP2B, TXNRD1, INSIG2, CTNNA1, HELZ, ADAM9, SPTAN1, AFDN, SNX9, EEF1A1,
LAMC2, MKI67, HLTF, PKM, YEATS2, OGA, RSRC2, LSM14A, SYNE2, GBE1, ANP32B, DNAJC5, SLTM, H1-0, RPL3, APOL1, OSBPL10, IQGAP1, HSP90AA1, AP2B1, CSDE1, SMC1A, DYNC1H1, TBL1XR1, NR1D2

Decreased expression (100):
- GAPDH (glyceraldehyde-3-phosphate dehydrogenase)
- TMSB10 (thymosin beta 10)
- RPL35A (ribosomal protein L35a)
- FTL (ferritin light chain)
- HMGA1 (high mobility group AT-hook 1)
- NDRG1 (N-myc downstream regulated 1)
- MT2A (metallothionein 2A)
- RPS6 (ribosomal protein S6)
- RPL31 (ribosomal protein L31)
- RAB7A (RAB7A, member RAS oncogene family)
- P4HB (prolyl 4-hydroxylase subunit beta)
- N4BP2L2 (NEDD4 binding protein 2 like 2)
- ZSWIM6 (zinc finger SWIM-type containing 6)
- RPL28 (ribosomal protein L28)
- POTEF (POTE ankyrin domain family member F)
- RPS23 (ribosomal protein S23)
- IGFBP3 (insulin like growth factor binding protein 3)
- CCDC138 (coiled-coil domain containing 138)
- INTS6 (integrator complex subunit 6)
- GNB1 (G protein subunit beta 1)
- PPDPF (pancreatic progenitor cell differentiation and proliferation factor)
- RPL23 (ribosomal protein L23)
- WWC1 (WW and C2 domain containing 1)
- RPS29 (ribosomal protein S29)
- ACTG1 (actin gamma 1)
- ENO2 (enolase 2)
- RPL9 (ribosomal protein L9)
- IARS1 (isoleucyl-tRNA synthetase 1)
- RPS25 (ribosomal protein S25)
- ARIH1 (ariadne RBR E3 ubiquitin protein ligase 1)
- TIMP2 (TIMP metallopeptidase inhibitor 2)
- LRRFIP1 (LRR binding FLII interacting protein 1)
- EGR1 (early growth response 1)
- PCNX4 (pecanex 4)
- HMGA2 (high mobility group AT-hook 2)
- RPS24 (ribosomal protein S24)
- MON2 (MON2 regulator of endosome-to-Golgi trafficking)
- RPL37A (ribosomal protein L37a)
- RPLP1 (ribosomal protein lateral stalk subunit P1)
- RPS19 (ribosomal protein S19)
- RPS13 (ribosomal protein S13)
- RPS8 (ribosomal protein S8)
- RABGEF1 (RAB guanine nucleotide exchange factor 1)
- SHISA5 (shisa family member 5)
- SCFD1 (sec1 family domain containing 1)
- RPS14 (ribosomal protein S14)
- TAPBP (TAP binding protein)
- KRT86 (keratin 86)
- ATP5F1B (ATP synthase F1 subunit beta)
- ERBIN (erbb2 interacting protein)
- RPS10 (ribosomal protein S10)
- UBAP2 (ubiquitin associated protein 2)
- AKAP9 (A-kinase anchoring protein 9)
- ANKHD1 (ankyrin repeat and KH domain containing 1)
- DLC1 (DLC1 Rho GTPase activating protein)
- GOLGB1 (golgin B1)
- AEBP2 (AE binding protein 2)
- RPS15 (ribosomal protein S15)
- HM13 (histocompatibility minor 13)
- PTEN (phosphatase and tensin homolog)
- EXT1 (exostosin glycosyltransferase 1)
- AGO3 (argonaute RISC catalytic component 3)
- RPL5 (ribosomal protein L5)
- SEC22A (SEC22 homolog A, vesicle trafficking protein)
- RPS11 (ribosomal protein S11)
- RPS16 (ribosomal protein S16)
- PMEPA1 (prostate transmembrane protein, androgen induced 1)
- TNRC6C (trinucleotide repeat containing adaptor 6C)
- AGRN (agrin)
- VDAC1 (voltage dependent anion channel 1)
- CRK (CRK proto-oncogene, adaptor protein)
- HERC4 (HECT and RLD domain containing E3 ubiquitin protein ligase 4)
- CDK13 (cyclin dependent kinase 13)
- ZNF609 (zinc finger protein 609)
- NLK (nemo like kinase)
- RPLP2 (ribosomal protein lateral stalk subunit P2)
- FTH1 (ferritin heavy chain 1)
- ATN1 (atrophin 1)
- CHCHD2 (coiled-coil-helix-coiled-coil-helix domain containing 2)
- LOC112694756 (uncharaterized LOC112694756)
- FNIP1 (folliculin interacting protein 1)
- RBMS3 (RNA binding motif single stranded interacting protein 3)
- TP53 (tumor protein p53)
- BRIP1 (BRCA1 interacting DNA helicase 1)
- CREB5 (cAMP responsive element binding protein 5)
- CAPN7 (calpain 7)
- ADAM32 (ADAM metallopeptidase domain 32)
- RTN3 (reticulon 3)
- RPL38 (ribosomal protein L38)
- SCAPER (S-phase cyclin A associated protein in the ER)
- STXBP4 (syntaxin binding protein 4)
- CCND1 (cyclin D1)
- KLHL29 (kelch like family member 29)
- TMEM165 (transmembrane protein 165)
- GPATCH8 (G-patch domain containing 8)
- MBD5 (methyl-CpG binding domain protein 5)
- BBS9 (Bardet-Biedl syndrome 9)
- RPL15 (ribosomal protein L15)
- TINAGL1 (tubulointerstitial nephritis antigen like 1)
- JUP (junction plakoglobin)

Set: Edoxaban (tosylate monohydrate)_HEC-1-A
Edoxaban (tosylate monohydrate) perturbation in HEC-1-A cell line (Tahoe Therapeutics)
